Organism: Homo sapiens
Source: Enrichr library LINCS L1000 Chem Pert
Set type: genes differentially expressed after treatment with a drug or compound
Resource: https://clue.io/

Up-regulated or higher (47):
ALDOA, AMN, IDH3A, ATP2A3, FOXC2, HUNK, CLEC1B, ADSL, ATP6V0E1, GJD2, ERAP1, HUS1, P2RY14, IFNGR1, IGHM, LEPR, HAVCR1, CFLAR, AHCYL2, ANAPC5, PRDM5, CD40, DTNA, AOX1, TRIM13,
CPOX, ALDH9A1, DLGAP2, ADRA1D, DTL, C6orf62, ICAM3, NTRK2, NRXN3, AGER, PPP2R3B, FN1, CASKIN2, INHBE, ZNF492, RBCK1, EI24, IL17RC, TBC1D1, LOXL1, ACTL7A, ADCYAP1

Down-regulated or lower (76):
- GDPD5 (glycerophosphodiester phosphodiesterase domain containing 5)
- FAM149B1 (family with sequence similarity 149 member B1)
- CPNE6 (copine 6)
- AP3D1 (adaptor related protein complex 3 subunit delta 1)
- GDI2 (GDP dissociation inhibitor 2)
- LAGE3 (L antigen family member 3)
- FGA (fibrinogen alpha chain)
- BIN1 (bridging integrator 1)
- ESRRA (estrogen related receptor alpha)
- FAM50A (family with sequence similarity 50 member A)
- ZC2HC1C (zinc finger C2HC-type containing 1C)
- POP4 (POP4 ribonuclease P/MRP subunit)
- B9D2 (B9 domain containing 2)
- CTNNA1 (catenin alpha 1)
- TIMM17B (translocase of inner mitochondrial membrane 17B)
- LDB3 (LIM domain binding 3)
- BLVRA (biliverdin reductase A)
- OXCT1 (3-oxoacid CoA-transferase 1)
- EHMT1 (euchromatic histone lysine methyltransferase 1)
- ADCY2 (adenylate cyclase 2)
- DUSP3 (dual specificity phosphatase 3)
- ATXN7L1 (ataxin 7 like 1)
- ABCF2 (ATP binding cassette subfamily F member 2)
- BAD (BCL2 associated agonist of cell death)
- MYL9 (myosin light chain 9)
- NUP133 (nucleoporin 133)
- YJU2 (YJU2 splicing factor homolog)
- CES3 (carboxylesterase 3)
- STAT5B (signal transducer and activator of transcription 5B)
- APBB2 (amyloid beta precursor protein binding family B member 2)
- RPA1 (replication protein A1)
- RREB1 (ras responsive element binding protein 1)
- URI1 (URI1 prefoldin like chaperone)
- SH3BP5 (SH3 domain binding protein 5)
- CHD7 (chromodomain helicase DNA binding protein 7)
- LSR (lipolysis stimulated lipoprotein receptor)
- CAPN10 (calpain 10)
- NPEPL1 (aminopeptidase like 1)
- RPS6KA1 (ribosomal protein S6 kinase A1)
- FGF5 (fibroblast growth factor 5)
- GABRR2 (gamma-aminobutyric acid type A receptor subunit rho2)
- ASGR2 (asialoglycoprotein receptor 2)
- PRKACA (protein kinase cAMP-activated catalytic subunit alpha)
- CCZ1 (CCZ1 vacuolar protein trafficking and biogenesis associated)
- CHD8 (chromodomain helicase DNA binding protein 8)
- C11orf71 (chromosome 11 open reading frame 71)
- CPSF7 (cleavage and polyadenylation specific factor 7)
- ATP5MJ (ATP synthase membrane subunit j)
- SLC5A6 (solute carrier family 5 member 6)
- THAP11 (THAP domain containing 11)
- ENSA (endosulfine alpha)
- CEP72 (centrosomal protein 72)
- HLA-DMA (major histocompatibility complex, class II, DM alpha)
- PKLR (pyruvate kinase L/R)
- AIMP2 (aminoacyl tRNA synthetase complex interacting multifunctional protein 2)
- MMP1 (matrix metallopeptidase 1)
- CALM1 (calmodulin 1)
- GRN (granulin precursor)
- CALML5 (calmodulin like 5)
- IFNA2 (interferon alpha 2)
- EIF3M (eukaryotic translation initiation factor 3 subunit M)
- ARHGAP25 (Rho GTPase activating protein 25)
- TCERG1 (transcription elongation regulator 1)
- CCT8L2 (chaperonin containing TCP1 subunit 8 like 2)
- APOC4 (apolipoprotein C4)
- HLA-B (major histocompatibility complex, class I, B)
- CCL5 (C-C motif chemokine ligand 5)
- IKBKE (inhibitor of nuclear factor kappa B kinase subunit epsilon)
- DEGS1 (delta 4-desaturase, sphingolipid 1)
- DNAJC1 (DnaJ heat shock protein family (Hsp40) member C1)
- SSBP2 (single stranded DNA binding protein 2)
- CDKL5 (cyclin dependent kinase like 5)
- VGLL4 (vestigial like family member 4)
- ACTB (actin beta)
- REEP4 (receptor accessory protein 4)
- HSPB1 (heat shock protein family B (small) member 1)

Gene set: CPC017 ASC 24H-pkc-412-10.0
